Organism: Homo sapiens
Source: Enrichr library LINCS L1000 Chem Pert
Set type: genes differentially expressed after treatment with a drug or compound
Resource: https://clue.io/

Up-regulated or higher (63):
- ABR (ABR activator of RhoGEF and GTPase)
- HOOK2 (hook microtubule tethering protein 2)
- HUS1 (HUS1 checkpoint clamp component)
- PPP3R1 (protein phosphatase 3 regulatory subunit B, alpha)
- TSKU (tsukushi, small leucine rich proteoglycan)
- IL16 (interleukin 16)
- CDC14A (cell division cycle 14A)
- SIGLEC8 (sialic acid binding Ig like lectin 8)
- B3GALT1 (beta-1,3-galactosyltransferase 1)
- CAPN10 (calpain 10)
- MLEC (malectin)
- EXOSC4 (exosome component 4)
- DNMT3L (DNA methyltransferase 3 like)
- ALG12 (ALG12 alpha-1,6-mannosyltransferase)
- KDM5B (lysine demethylase 5B)
- NTRK2 (neurotrophic receptor tyrosine kinase 2)
- SMC1A (structural maintenance of chromosomes 1A)
- GTF2A2 (general transcription factor IIA subunit 2)
- IGHM (immunoglobulin heavy constant mu)
- NR0B2 (nuclear receptor subfamily 0 group B member 2)
- GJD2 (gap junction protein delta 2)
- VIPAS39 (VPS33B interacting protein, apical-basolateral polarity regulator, spe-39 homolog)
- EHMT1 (euchromatic histone lysine methyltransferase 1)
- IFT74 (intraflagellar transport 74)
- PKP3 (plakophilin 3)
- NFIL3 (nuclear factor, interleukin 3 regulated)
- YME1L1 (YME1 like 1 ATPase)
- SPICE1 (spindle and centriole associated protein 1)
- ARHGAP22 (Rho GTPase activating protein 22)
- PYCR3 (pyrroline-5-carboxylate reductase 3)
- ABI2 (abl interactor 2)
- CCL5 (C-C motif chemokine ligand 5)
- GNL3L (G protein nucleolar 3 like)
- GZMK (granzyme K)
- PMM2 (phosphomannomutase 2)
- NR2F6 (nuclear receptor subfamily 2 group F member 6)
- PTBP2 (polypyrimidine tract binding protein 2)
- PHKA1 (phosphorylase kinase regulatory subunit alpha 1)
- DDX18 (DEAD-box helicase 18)
- ABI3BP (ABI family member 3 binding protein)
- ANKMY1 (ankyrin repeat and MYND domain containing 1)
- IFT122 (intraflagellar transport 122)
- KCNK7 (potassium two pore domain channel subfamily K member 7)
- FBXO9 (F-box protein 9)
- COMMD4 (COMM domain containing 4)
- ZZEF1 (zinc finger ZZ-type and EF-hand domain containing 1)
- IQCK (IQ motif containing K)
- DAPK1 (death associated protein kinase 1)
- PTK2B (protein tyrosine kinase 2 beta)
- FERMT2 (FERM domain containing kindlin 2)
- AGER (advanced glycosylation end-product specific receptor)
- RECK (reversion inducing cysteine rich protein with kazal motifs)
- BNC2 (basonuclin zinc finger protein 2)
- ITGB1BP1 (integrin subunit beta 1 binding protein 1)
- DTNA (dystrobrevin alpha)
- NR0B1 (nuclear receptor subfamily 0 group B member 1)
- PTMA (prothymosin alpha)
- CBLL1 (Cbl proto-oncogene like 1)
- BTBD3 (BTB domain containing 3)
- DCAF6 (DDB1 and CUL4 associated factor 6)
- EPN2 (epsin 2)
- CYP2E1 (cytochrome P450 family 2 subfamily E member 1)
- SYNGR3 (synaptogyrin 3)

Down-regulated or lower (37):
ADCY2, ADRB3, AHCYL2, ALDOB, ATP4A, BMP1, CAMSAP1, CCL18, CD69, CDK16, CEACAM5, CIAO3, CPS1, CPS1-IT1, CSGALNACT2, DAG1, DAXX, DHRS2, DNAJB5, FXYD3, GGTLC2, GHR, HLF, HMG20B, IGF1R,
ITGB5, LINC00588, MAPKAPK5, OPCML, OXCT1, PRUNE1, RNH1, RPN1, SLC35F2, SPR, STAT5B, SYP

Gene list: CPC006 A375 24H-temsirolimus [ci779]-10.0
